# niclosamide-1916

Organism: Homo sapiens
Source: Harmonizome dataset CMAP Signatures of Differentially Expressed Genes for Small Molecules
Set type: small molecule perturbation
Association: gene-small molecule associations by differential expression of gene following small molecule perturbation
Measurement: gene expression by microarray

Increased expression (100):
ANKRD12 ASNS ATF3 ATF4 BIRC3 BRD2 C2CD2L CARS1 CBLB CCNG2 CD55 CDKN1A CEBPB CEBPG CHAC1 CLDN14 CSF2 CTH CXCL2 CXCL3 CXCL8 CYLD DDIT3 DDIT4 DNAJB9
DNAJC3 DUSP1 DUSP5 DYRK3 EIF2AK3 ELL2 ETS2 FGD6 GADD45A GARS1 GEM GFPT1 HBP1 HDAC9 HERPUD1 HMOX1 HSP90B1 HSPA5 ICAM1 IFRD1 IGHG1 IL6 INHBA INSIG1 IRS2
KLHL24 KRT17 LARP6 LDLR LRRC49 MAFF MANF MSL2 NEDD4L NFIL3 NFKBIA NIBAN1 NPC1 NUPR1 PELI1 PIM1 PMAIP1 PPM1B PPP1R15A PTGS2 PTPRO PTX3 RCAN1 RGS4 RND3
RNMT RUSC2 SAT1 SDF2L1 SEC24A SEC24D SLC1A4 SLC38A2 SLC3A2 SLC7A1 SLC7A11 SPTLC2 SQSTM1 SRC STC2 STK10 STX3 TGIF1 TMEM50B TNIP1 TRIB3 USF2 WIPI1 XBP1 ZNF165

Decreased expression (98):
ABHD3 ANKRD46 ASTE1 B3GNT1 BHLHE41 CBR1 CBR3 CDCA3 CDCA8 COPZ1 CROT CTNNBIP1 CUTC DECR2 DLEU2 DROSHA DUSP4 E2F8 ECHDC2 EPM2AIP1 FADD FAM222B FASTKD1 FBXO5 FPGT
FXN GEMIN6 HAS2 HILPDA HMGA2 HOXA10 HOXA5 HSPA2 HSPA4L ID1 IFIT1 INHBB IRS1 KDM3A KIFC1 LBR LINC00339 LMNB1 LZTR1 MACIR MED7 MEIS3P1 MMACHC MNX1 MPP3
NAP1L2 OCEL1 PCTP PCYOX1L PFAS PIK3C2B PLPP3 POLR1G POLR3B POP1 PPRC1 PSRC1 RBM14 RIN2 RIPK4 RPL23AP32 RPP40 RPS6KA4 RPUSD2 RRS1 SCAMP5 SFT2D2 SLC12A9 SLC20A1 SLC35E3
SLC36A1 SLC38A12 SNAI2 SOX9 STAU2 SUOX TMEM164 TMEM168 TMEM177 TMEM184C TRIM32 TSEN2 TSPYL4 TTI1 UBXN8 WDR5B XPA ZC3H4 ZCCHC2 ZKSCAN3 ZNF175 ZNF248 ZNF85
